LJP006 MDAMB231 24H-PD-0325901-10
Homo sapiens, Enrichr library LINCS L1000 Chem Pert

Set type: genes differentially expressed after treatment with a drug or compound
Resource: https://clue.io/

Up-regulated or higher (74):
- A2M (alpha-2-macroglobulin)
- ABCC4 (ATP binding cassette subfamily C member 4 (PEL blood group))
- ABCG1 (ATP binding cassette subfamily G member 1)
- AKR1C1 (aldo-keto reductase family 1 member C1)
- AKR1C2 (aldo-keto reductase family 1 member C2)
- ANKRD10 (ankyrin repeat domain 10)
- ANOS1 (anosmin 1)
- APPBP2 (amyloid beta precursor protein binding protein 2)
- ASS1 (argininosuccinate synthase 1)
- BAMBI (BMP and activin membrane bound inhibitor)
- BEX3 (brain expressed X-linked 3)
- C1R (complement C1r)
- C1S (complement C1s)
- CADM1 (cell adhesion molecule 1)
- CBLB (Cbl proto-oncogene B)
- CD55 (CD55 molecule (Cromer blood group))
- CDKN1C (cyclin dependent kinase inhibitor 1C)
- CEBPA (CCAAT enhancer binding protein alpha)
- CFB (complement factor B)
- CLU (clusterin)
- COL1A2 (collagen type I alpha 2 chain)
- COL5A2 (collagen type V alpha 2 chain)
- COLEC12 (collectin subfamily member 12)
- CP (ceruloplasmin)
- DCLK1 (doublecortin like kinase 1)
- DEPP1 (DEPP autophagy regulator 1)
- DHX40 (DEAH-box helicase 40)
- DLK1 (delta like non-canonical Notch ligand 1)
- DUSP1 (dual specificity phosphatase 1)
- EFNA1 (ephrin A1)
- FILIP1L (filamin A interacting protein 1 like)
- FRY (FRY microtubule binding protein)
- FTH1 (ferritin heavy chain 1)
- GADD45B (growth arrest and DNA damage inducible beta)
- GNAI1 (G protein subunit alpha i1)
- GSTM3 (glutathione S-transferase mu 3)
- HBP1 (HMG-box transcription factor 1)
- HMGCS1 (3-hydroxy-3-methylglutaryl-CoA synthase 1)
- ITGAV (integrin subunit alpha V)
- ITM2A (integral membrane protein 2A)
- JCHAIN (joining chain of multimeric IgA and IgM)
- KDM3A (lysine demethylase 3A)
- KIFAP3 (kinesin associated protein 3)
- MAGEA3 (MAGE family member A3)
- MAGEA6 (MAGE family member A6)
- MATN2 (matrilin 2)
- MLLT3 (MLLT3 super elongation complex subunit)
- MXRA5 (matrix remodeling associated 5)
- MYL9 (myosin light chain 9)
- NEFL (neurofilament light chain)
- NEU1 (neuraminidase 1)
- NID1 (nidogen 1)
- NID2 (nidogen 2)
- NPR3 (natriuretic peptide receptor 3)
- NUPR1 (nuclear protein 1, transcriptional regulator)
- PAPSS2 (3'-phosphoadenosine 5'-phosphosulfate synthase 2)
- PBXIP1 (PBX homeobox interacting protein 1)
- PDLIM1 (PDZ and LIM domain 1)
- PIR (pirin)
- PLPP1 (phospholipid phosphatase 1)
- PLXND1 (plexin D1)
- RETREG1 (reticulophagy regulator 1)
- RHOBTB1 (Rho related BTB domain containing 1)
- SCUBE2 (signal peptide, CUB domain and EGF like domain containing 2)
- SMYD3 (SET and MYND domain containing 3)
- SPON2 (spondin 2)
- STAT3 (signal transducer and activator of transcription 3)
- TGFBR3 (transforming growth factor beta receptor 3)
- TMOD1 (tropomodulin 1)
- TRIM16 (tripartite motif containing 16)
- UCHL1 (ubiquitin C-terminal hydrolase L1)
- VWA5A (von Willebrand factor A domain containing 5A)
- WFDC2 (WAP four-disulfide core domain 2)
- YPEL5 (yippee like 5)

Down-regulated or lower (64):
RAC2, UBE2M, CCNE2, DUSP4, CCNF, CDCA4, PLK1, TMEM158, KCNN4, AIM2, FOSL1, GINS2, CDK1, LIG1, IGHD, FABP5, PLPBP, TCN1, TCL1A, H4C3, ALDH1A3, TFDP1, MCM4, COL13A1, VRK1,
UBR7, SLC43A3, CXCL9, CBFB, KRT81, MCM3, DNAJC9, QDPR, NPDC1, USP1, TGFA, EIF5A, PHLDA2, CDC25A, EREG, S100A8, DTL, PHLDA1, RFC2, TMPO, RRM2, SPRY2, SLC20A1, PCNA, ASF1B,
ARPP19, MRPS16, FEN1, CYP1B1, SPRY4, GALNT3, MCM7, STX1A, POLE2, DUSP6, NET1, HNRNPAB, ZWINT, EMP1
